Organism: Homo sapiens
Source: Enrichr library LINCS L1000 Chem Pert Consensus Sigs
Set type: genes differentially expressed after treatment with a drug or compound
Resource: https://maayanlab.cloud/sigcom-lincs/#/Download

Up-regulated or higher (238):
ABCG1, ACTA2, ACVR2A, ADIRF, AKR1C3, ALDH1A1, ANXA3, APOBEC3A, AQP3, ARHGEF10, ARHGEF2, ARID5B, ARL1, ARMCX3, ARMCX6, ASNS, ATF4, ATP10B, ATP5MC2, ATP5MG, ATP5PD, AVPI1, BAG3, BASP1, BCAS1,
BCAT1, BET1, BEX3, BIN1, CASP4, CAV2, CBR3, CBS, CCDC90B, CCN2, CD248, CDKN1B, CEACAM5, CEACAM6, CEBPG, CES1, CHAC1, CHCHD7, CHIC2, CHMP4A, CHMP6, CIRBP, CLDN10, CNIH4, COL21A1,
COL3A1, COL9A3, COX7A1, COX7C, CRYAB, CSTA, CX3CR1, CYB5R2, CYP4B1, DDIT3, DDX42, DKK1, DLD, DMAC2L, DNAJB9, DUSP6, EAPP, ECI1, EEF1E1, EFEMP2, EIF2S2, EIF2S3, EIF3F, EIF4EBP1, EIF5,
ENOPH1, ERAP1, ERBB2, FAM13B, FBP1, FGF2, FHL2, FKBP11, FLG, FLRT3, FTO, GLTP, GOT1, GPATCH8, GPX2, GSAP, GSPT2, HERPUD1, HNMT, HNRNPD, HPGD, HSPA13, HSPA1A, HSPA5, HYOU1,
ICAM2, IFITM2, IFITM3, IGF1R, IGFBP2, ITGB2, JAM3, JRKL, KLHL9, LCE2B, LITAF, LPAR1, LSM5, LUM, LYZ, MAGEH1, MANSC1, MARCKS, MCAM, METTL22, MICALL1, MID1, MINDY3, MPC1, MRPL18,
MSMB, MTHFD2, MUC5AC, MVB12B, NDE1, NDN, NDUFAB1, NDUFS4, NEBL, NEDD9, NME4, NMI, NRBF2, NT5C2, NXN, OLFM4, OLFML2A, OXA1L, PARVA, PBLD, PCK2, PDGFA, PDLIM2, PIP, PLAAT3,
PLAC8, PLBD1, PLEKHA5, PLLP, POPDC3, PPCDC, PPP1R3C, PSAT1, PSCA, PSMB8, PSPH, PTPN13, PTPRZ1, PTX3, PUDP, PUF60, PXDC1, PYCARD, RAB32, RASA1, RBM3, RNF170, RPP40, RSL24D1, S100A11,
S100P, SCGB1A1, SDF2L1, SEL1L, SELENOW, SEMA5A, SERPINB1, SFTPB, SH2D4A, SH3YL1, SIX1, SIX2, SLC1A4, SLC1A5, SLC25A16, SLC25A6, SLC35E3, SLC38A1, SLC38A2, SLC7A1, SLC7A11, SMAD3, SNX7, SORBS3, SOX2,
SPAG16, SPINK1, SPTLC2, SRGN, STAT1, STC2, SYDE1, TCEA1, TCN1, TES, THBS1, TMEM184C, TMEM243, TNFRSF10B, TOM1L1, TP53, TP63, TRAPPC2, TRIB3, TRIM22, TRIM29, TSC22D3, TSPAN1, TSPO, TUBB6,
TUFT1, TXNDC9, TXNIP, UPK1B, VAMP8, VPREB1, WFDC1, WIPI1, WNT5A, XBP1, XPOT, ZNF423, ZW10

Down-regulated or lower (247):
ABCF1, ACADVL, ACSL1, ACSL3, ADGRA3, ADH1B, AEBP1, AHCYL1, ALB, ANKRD10, ANO3, AOX1, APMAP, ARL4C, ASPM, ASPN, ATAD2, ATF3, ATP1B1, BAMBI, BCHE, BHLHE40, BIRC5, BMP2, BUB1,
BUB1B, C1QTNF3, C3, CCL19, CCL2, CCL8, CCNB1, CD163, CD36, CDC20, CDK1, CDKN3, CEMIP2, CEP55, CFB, CFI, CHI3L1, CILP, CKS2, CLDND1, CLIC5, CLU, CNN3, COL10A1, COLEC12,
COMP, CPB1, CPE, CPVL, CRABP2, CST1, CST3, CTSZ, CXCL1, CXCL10, CXCL11, CXCL3, CXCL5, CYP1B1, DCAF6, DDX39A, DESI2, DUSP4, ECT2, EDN3, EFNA1, EGR1, EGR3, EIF4G3, ENO2,
ESPL1, EZH2, F13A1, FABP4, FAM3C, FAP, FASN, FDPS, FKBP4, FMOD, FOS, FOSB, FOXO4, FUBP1, FUCA1, GADD45B, GATA2, GBP2, GC, GEM, GFPT2, GLUL, GMNN, GNPDA1, GPNMB,
GPR88, GPX3, GUCY1A1, HDAC9, HES1, HMGCR, HMGCS1, HMMR, HOOK2, HP, ID1, ID2, ID3, IDI1, IER3, IL13RA2, IL32, INSIG1, JUNB, KHDC4, KIF20A, KLHL21, KLK10, KPNA2, KTN1,
LEF1, LIF, LIPG, LMNA, LPIN1, LRRC15, MAFB, MAGEA12, MAGEA3, MAGEA6, MAN1A1, MAP3K5, MAP3K8, MCOLN1, MCTP1, MERTK, MFSD12, MGP, MMD, MMP1, MMP7, MMP9, MN1, MS4A4A, MSMO1,
MT1E, MT1G, MT1M, NAMPT, NCAPD2, NEK2, NEU1, NFKBIA, NMU, NPC1, NPC2, NR4A1, NR4A2, NRN1, OPN3, P2RX5, PARP2, PCSK1, PDE10A, PDE2A, PDGFRL, PDK4, PDLIM3, PDZRN3, PEG10,
PFKM, PLA2G15, PLA2G2A, PLAT, PLOD2, PLTP, PMP22, PRAME, PRKAR2B, PRKCB, RACGAP1, RAD23A, RBP4, RERE, RGS16, RGS2, RHOB, RHOBTB3, RNASE1, RNF144A, RSRP1, S100A8, SCD, SCG2, SCGB1D2,
SDCBP, SERPINA3, SERPINA5, SERPINF1, SERPING1, SFRP1, SFRP4, SIK1, SLC16A1, SLC19A2, SLC1A3, SLC39A8, SLC4A2, SLC5A6, SPARCL1, SPON1, SQLE, SQSTM1, SREBF2, SST, STC1, STK25, TDO2, TFRC, TIPARP,
TLE1, TM4SF1, TMEM158, TMEM176A, TMEM176B, TNC, TNFAIP3, TNNT1, TOP2A, TPP1, TPSAB1, TPSB2, TPX2, TSC22D1, TSPAN7, UBE2S, VGLL4, VSIG4, WT1, ZBED2, ZCCHC14, ZFP36

Gene set: Cyanoquinoline-11
